Organism: Homo sapiens
Source: Harmonizome dataset Tahoe Therapeutics Tahoe 100M Perturbation Atlas
Set type: drug perturbation
Association: gene-drug perturbation associations by differential expression of gene following drug perturbation
Measurement: gene expression by RNA-seq

Increased expression (100):
- FNDC3B (fibronectin type III domain containing 3B)
- FTH1 (ferritin heavy chain 1)
- IGFBP3 (insulin like growth factor binding protein 3)
- ANXA2 (annexin A2)
- CEP250 (centrosomal protein 250)
- MYH9 (myosin heavy chain 9)
- THSD4 (thrombospondin type 1 domain containing 4)
- HSPA5 (heat shock protein family A (Hsp70) member 5)
- BNIP3L (BCL2 interacting protein 3 like)
- PABPC1 (poly(A) binding protein cytoplasmic 1)
- BHLHE40 (basic helix-loop-helix family member e40)
- NAMPT (nicotinamide phosphoribosyltransferase)
- TPI1 (triosephosphate isomerase 1)
- SETD5 (SET domain containing 5)
- BRAF (B-Raf proto-oncogene, serine/threonine kinase)
- EEF2 (eukaryotic translation elongation factor 2)
- DGKD (diacylglycerol kinase delta)
- ABL1 (ABL proto-oncogene 1, non-receptor tyrosine kinase)
- HNRNPU (heterogeneous nuclear ribonucleoprotein U)
- ANKRD11 (ankyrin repeat domain 11)
- SREK1 (splicing regulatory glutamic acid and lysine rich protein 1)
- BZW1 (basic leucine zipper and W2 domains 1)
- SEC24A (SEC24 homolog A, COPII component)
- MARCHF6 (membrane associated ring-CH-type finger 6)
- CEP295 (centrosomal protein 295)
- SF3B1 (splicing factor 3b subunit 1)
- AFDN (afadin, adherens junction formation factor)
- BIRC6 (baculoviral IAP repeat containing 6)
- HNRNPC (heterogeneous nuclear ribonucleoprotein C)
- PJA2 (praja ring finger ubiquitin ligase 2)
- MAP1B (microtubule associated protein 1B)
- RNF216 (ring finger protein 216)
- VIM (vimentin)
- PBX3 (PBX homeobox 3)
- ARRDC3 (arrestin domain containing 3)
- ZFR (zinc finger RNA binding protein)
- ITGB1 (integrin subunit beta 1)
- PKM (pyruvate kinase M1/2)
- MAP3K5 (mitogen-activated protein kinase kinase kinase 5)
- GIGYF2 (GRB10 interacting GYF protein 2)
- CDK5RAP2 (CDK5 regulatory subunit associated protein 2)
- SYNCRIP (synaptotagmin binding cytoplasmic RNA interacting protein)
- UIMC1 (ubiquitin interaction motif containing 1)
- LRRFIP1 (LRR binding FLII interacting protein 1)
- WDR43 (WD repeat domain 43)
- PDE8A (phosphodiesterase 8A)
- KDM6A (lysine demethylase 6A)
- FAM193A (family with sequence similarity 193 member A)
- NPTN (neuroplastin)
- CANX (calnexin)
- SMURF1 (SMAD specific E3 ubiquitin protein ligase 1)
- TBC1D23 (TBC1 domain family member 23)
- LCORL (ligand dependent nuclear receptor corepressor like)
- ZFC3H1 (zinc finger C3H1-type containing)
- RACK1 (receptor for activated C kinase 1)
- RNF213 (ring finger protein 213)
- PARD3 (par-3 family cell polarity regulator)
- GNB1 (G protein subunit beta 1)
- PSMD12 (proteasome 26S subunit, non-ATPase 12)
- SNRNP200 (small nuclear ribonucleoprotein U5 subunit 200)
- DYRK1A (dual specificity tyrosine phosphorylation regulated kinase 1A)
- TRIO (trio Rho guanine nucleotide exchange factor)
- ARF4 (ARF GTPase 4)
- ZMYND8 (zinc finger MYND-type containing 8)
- RNF111 (ring finger protein 111)
- PRRC2C (proline rich coiled-coil 2C)
- VMP1 (vacuole membrane protein 1)
- DERA (deoxyribose-phosphate aldolase)
- IQGAP1 (IQ motif containing GTPase activating protein 1)
- RBPJ (recombination signal binding protein for immunoglobulin kappa J region)
- RSF1 (remodeling and spacing factor 1)
- TUBB (tubulin beta class I)
- ENO1 (enolase 1)
- CLIC4 (CLIC family member 4)
- KIAA1958 (KIAA1958)
- SEC13 (SEC13 homolog, nuclear pore and COPII component)
- SNX9 (sorting nexin 9)
- RACGAP1 (Rac GTPase activating protein 1)
- UBE2E2 (ubiquitin conjugating enzyme E2 E2)
- HSPA9 (heat shock protein family A (Hsp70) member 9)
- CD47 (CD47 molecule)
- OGT (O-linked N-acetylglucosamine (GlcNAc) transferase)
- UBE2E1 (ubiquitin conjugating enzyme E2 E1)
- DHX15 (DEAH-box helicase 15)
- AHNAK (AHNAK nucleoprotein)
- HNRNPH1 (heterogeneous nuclear ribonucleoprotein H1)
- XRCC5 (X-ray repair cross complementing 5)
- CNOT2 (CCR4-NOT transcription complex subunit 2)
- ADAM17 (ADAM metallopeptidase domain 17)
- COPA (coat protein complex I subunit alpha)
- POLR2A (RNA polymerase II subunit A)
- CAMTA1 (calmodulin binding transcription activator 1)
- STAG3 (STAG3 cohesin complex component)
- IWS1 (interacts with SUPT6H, CTD assembly factor 1)
- KLHDC10 (kelch domain containing 10)
- ACBD3 (acyl-CoA binding domain containing 3)
- PAG1 (phosphoprotein membrane anchor with glycosphingolipid microdomains 1)
- RPS6 (ribosomal protein S6)
- LPP (LIM domain containing preferred translocation partner in lipoma)
- VEZT (vezatin, adherens junctions transmembrane protein)

Decreased expression (100):
- GAPDH (glyceraldehyde-3-phosphate dehydrogenase)
- YBX3 (Y-box binding protein 3)
- ZC3HAV1 (zinc finger CCCH-type containing, antiviral 1)
- IMMP2L (inner mitochondrial membrane peptidase subunit 2)
- SLC38A2 (solute carrier family 38 member 2)
- ATM (ATM serine/threonine kinase)
- UACA (uveal autoantigen with coiled-coil domains and ankyrin repeats)
- DST (dystonin)
- RIGI (RNA sensor RIG-I)
- PALM2AKAP2 (PALM2 and AKAP2 fusion)
- BIRC3 (baculoviral IAP repeat containing 3)
- SERPINE2 (serpin family E member 2)
- PDE4D (phosphodiesterase 4D)
- CPNE1 (copine 1)
- BCAS3 (BCAS3 microtubule associated cell migration factor)
- TPX2 (TPX2 microtubule nucleation factor)
- MRE11 (MRE11 double strand break repair nuclease)
- ZSWIM6 (zinc finger SWIM-type containing 6)
- FBXL7 (F-box and leucine rich repeat protein 7)
- ARIH1 (ariadne RBR E3 ubiquitin protein ligase 1)
- MACF1 (microtubule actin crosslinking factor 1)
- NIPBL (NIPBL cohesin loading factor)
- CRIM1 (cysteine rich transmembrane BMP regulator 1)
- SAMD4A (sterile alpha motif domain containing 4A)
- UBE2H (ubiquitin conjugating enzyme E2 H)
- IGF2 (insulin like growth factor 2)
- CBFA2T2 (CBFA2/RUNX1 partner transcriptional co-repressor 2)
- RPL38 (ribosomal protein L38)
- OASL (2'-5'-oligoadenylate synthetase like)
- FNIP1 (folliculin interacting protein 1)
- RB1CC1 (RB1 inducible coiled-coil 1)
- CEP57 (centrosomal protein 57)
- ERC2 (ELKS/RAB6-interacting/CAST family member 2)
- TAF1D (TATA-box binding protein associated factor, RNA polymerase I subunit D)
- R3HDM1 (R3H domain containing 1)
- TAS2R14 (taste 2 receptor member 14)
- HIVEP2 (HIVEP zinc finger 2)
- SDC4 (syndecan 4)
- CENPF (centromere protein F)
- SSH2 (slingshot protein phosphatase 2)
- EIF4G3 (eukaryotic translation initiation factor 4 gamma 3)
- IFIH1 (interferon induced with helicase C domain 1)
- PNRC1 (proline rich nuclear receptor coactivator 1)
- CCNH (cyclin H)
- CD55 (CD55 molecule (Cromer blood group))
- FAM13B (family with sequence similarity 13 member B)
- PRR16 (proline rich 16)
- OSBPL6 (oxysterol binding protein like 6)
- ERBIN (erbb2 interacting protein)
- CALM2 (calmodulin 2)
- TARS1 (threonyl-tRNA synthetase 1)
- FN1 (fibronectin 1)
- ADIPOR2 (adiponectin receptor 2)
- ERCC6L2 (ERCC excision repair 6 like 2)
- SPAG9 (sperm associated antigen 9)
- HSP90AA1 (heat shock protein 90 alpha family class A member 1)
- ZFP36L1 (ZFP36 like 1 zinc finger CCCH-type)
- ANKRD28 (ankyrin repeat domain 28)
- SQSTM1 (sequestosome 1)
- BMPR2 (bone morphogenetic protein receptor type 2)
- STXBP5 (syntaxin binding protein 5)
- TMEM123 (transmembrane protein 123)
- KMT2A (lysine methyltransferase 2A)
- STAU1 (staufen double-stranded RNA binding protein 1)
- GPHN (gephyrin)
- CASP4 (caspase 4)
- SMIM44 (small integral membrane protein 44)
- ITGAV (integrin subunit alpha V)
- BKGD (beta-keto-L-gulonate decarboxylase)
- FBXL20 (F-box and leucine rich repeat protein 20)
- UGCG (UDP-glucose ceramide glucosyltransferase)
- SNX6 (sorting nexin 6)
- ABL2 (ABL proto-oncogene 2, non-receptor tyrosine kinase)
- MAN2A1 (mannosidase alpha class 2A member 1)
- RB1 (RB transcriptional corepressor 1)
- AK1 (adenylate kinase 1)
- ANKRD12 (ankyrin repeat domain 12)
- CHD9 (chromodomain helicase DNA binding protein 9)
- GBE1 (1,4-alpha-glucan branching enzyme 1)
- RBMX (RNA binding motif protein X-linked)
- BOD1L1 (biorientation of chromosomes in cell division 1 like 1)
- ZC3H6 (zinc finger CCCH-type containing 6)
- NALCN (sodium leak channel, non-selective)
- GNAQ (G protein subunit alpha q)
- FAM168B (family with sequence similarity 168 member B)
- SMURF2 (SMAD specific E3 ubiquitin protein ligase 2)
- RAPGEF2 (Rap guanine nucleotide exchange factor 2)
- ZFP91 (ZFP91 zinc finger protein, atypical E3 ubiquitin ligase)
- DGKH (diacylglycerol kinase eta)
- CENPP (centromere protein P)
- IGF2BP3 (insulin like growth factor 2 mRNA binding protein 3)
- USP53 (ubiquitin specific peptidase 53)
- LMO7 (LIM domain 7)
- MBD5 (methyl-CpG binding domain protein 5)
- RPL36 (ribosomal protein L36)
- ZBTB20 (zinc finger and BTB domain containing 20)
- SRPK1 (SRSF protein kinase 1)
- TMEM167A (transmembrane protein 167A)
- ASPM (assembly factor for spindle microtubules)
- CASP8AP2 (caspase 8 associated protein 2)

Gene set: Finasteride_SW 1271
Finasteride perturbation in SW 1271 cell line (Tahoe Therapeutics)
